Organism: Mus musculus
Source: LncRNA2Target, expression changes after lncRNA knockdown or overexpression

Genes that go up (8):
Rnf152, Or5af1, Mapre2, Tmem69, Cobl, Gm7426, Aldoart2, Gm16796

Genes that go down (5):
- Gipc3 (GIPC PDZ domain containing family, member 3)
- Ighv8-12 (immunoglobulin heavy variable 8-12)
- Me1 (malic enzyme 1, NADP(+)-dependent, cytosolic)
- Ptprm (protein tyrosine phosphatase receptor type M)
- Stpg2 (sperm tail PG rich repeat containing 2)

Experiment: lncRNA177417 experiment 269
